BRD-K45399554_CAM-9-027-3_HT29_24.0_h_10.0_um
Homo sapiens, Harmonizome dataset LINCS L1000 CMAP Signatures of Differentially Expressed Genes for Small Molecules

Set type: small molecule perturbation
Association: gene-small molecule associations by differential expression of gene following small molecule perturbation
Measurement: gene expression by L1000 assay

Increased expression (188):
1060P11.3, AARS1, AGR2, AKR1C1, AKR1C2, APOD, ARF4, ARFGAP3, ARHGEF2, ARMCX3, ASNS, ASPH, ASS1, ATF4, AZGP1, BTG1, CALU, CARS1, CCDC92, CCPG1, CD55, CDK2AP2, CDKN1A, CEACAM6, CEBPG,
CHAC1, CHGB, CKAP4, CLCN3, CNPY2, COPA, COPB1, COPB2, CPM, CREB3L2, CRELD2, CSGALNACT1, CTH, CTSL, CYB561, DDIT3, DDIT4, DHDDS, DNAJB2, DNAJB9, DNAJC10, DUSP5, EDEM1, EIF2AK3, EIF4EBP1,
EPAS1, FADS1, FAM114A1, FICD, FKBP11, FKBP14, FKBP2, FNDC3B, FOXO3, FOXO4, GALE, GARS1, GFPT1, GLRX, GMPPA, GOLGB1, GORASP2, GRB10, GTPBP2, HBP1, HDLBP, HERPUD1, HMOX1, HSP90B1, HSPA13,
HSPA5, HYOU1, IFI44L, IFI6, IFRD1, IGF2R, IL1R1, INSIG1, IRS2, ISG20, JAG1, KCNK1, KCNK3, KDELR2, KDELR3, KLF4, KYNU, LARP6, LCN2, LDLR, LGALS3, LHFPL2, LIPA, LMO4, MAFF,
MAGED2, MANF, MAP1B, MAP1LC3B, MARS1, MFAP5, MGST3, MIR22HG, MKNK2, MLPH, MUC5B, NAMPT, NEU1, NFIL3, NMRK1, NNMT, NT5E, NUCB2, NUPR1, P4HA2, P4HB, PCK2, PGM1, PHGDH, PLCB1,
PLPP3, PPIB, PRSS8, PSAT1, PYCR1, QPCT, RABAC1, RAP1GAP, RGCC, RHOQ, RPS6KA2, RRAGC, RRBP1, S100P, SARS1, SAT1, SCD, SCGB1D2, SCGB2A1, SEC24A, SEC24D, SEC31A, SEL1L, SERP1, SFRP4,
SGK1, SLC17A5, SLC1A4, SLC2A10, SLC2A3, SLC33A1, SLC3A2, SLC7A11, SLC7A5, SQSTM1, SSR4, STC2, TACC2, TARS1, TM4SF20, TMEM45A, TPBG, TPP1, TRIB1, TRIB3, TRIM2, TSC22D3, TSKU, TSPAN31, TSPYL2,
TTC3, TXNDC15, UAP1, UGDH, USO1, VEGFA, WARS1, WDR45, WIPI1, XBP1, XPOT, YIPF6, YPEL5

Decreased expression (251):
XPO1 DONSON ECT2 CENPE ZWINT UMPS KIF11 FOXM1 DDB2 MKI67 HMGB2 KIF18B NUP210 CDC6 ID1 CCNB1 PLK4 CKAP2 HJURP UBE2S CASP8AP2 EIF4E PPIF LMNB1 ZWILCH
CENPU GSTM3 TPX2 POLD1 TIPIN RMI1 PCLAF PTTG1 CCNE1 HSPA8 SNRPE DNAJC9 CDCA3 HMGN3 SKP2 KIF23 FANCA PARP1 GATM CCNA2 MCAM CX3CR1 PSRC1 MSH6 CENPN
NUP37 CA2 WDHD1 KIFC1 ASF1B CBX1 PCNA ATAD2 CDCA4 CDC20 CSRP2 RPA3 CKS2 JPT1 PARP2 SNRNP25 RPA1 ORC6 RPA2 TFAM CDC7 CDT1 E2F8 SMC2 CHEK1
NME1 PLK1 MYBL1 CHAF1A MAD2L1 NUSAP1 GZMK RNASEH2A ACOT7 EED CDKN3 RFC4 CENPF DNA2 EZH2 MCM3 RAD51 RFC3 ARL6IP1 ITGB3BP DBF4 SPRR1A NCAPD3 POLR3K CDK1
NASP FGFR3 C7 GINS2 MSH2 FEN1 EXO1 TMPO HPRT1 TRIP13 RRM2 CSE1L UBE2N LIG1 SMC4 MCM7 BIRC5 FANCG SNRPF DEPDC1 SRSF7 HADH NDC1 IMPA2 SNRPD1
DSCC1 PRC1 DLGAP5 NCAPG SPAG5 PBK CENPA NDC80 GEMIN2 DHFR PSIP1 BRCA1 EXOSC9 CEP55 PRIM1 RAD51AP1 NUDT1 AURKA GINS1 TTK TK1 LMNB2 ANP32A EFEMP1 GINS3
MCM5 DUT UBE2C LOXL1 PRPS1 ERCC6L KPNA2 FABP5 BLM ASPM SPDL1 LSM3 MCM10 VRK1 CHEK2 RFC2 POLA2 SPC25 RANBP1 AURKB SPRR3 ACYP1 H2AX TFRC UNG
TMEM14A HMMR SORL1 STMN1 USP1 KIF2C MYBL2 CTNNAL1 RGS2 ELK3 NUP93 CKS1B GBP1 CDCA8 MIS18A TYMS SRSF2 CACYBP POLE2 NCAPG2 P3H2 RACGAP1 HAT1 RRM1 HOXC6
BUB1 KIF4A CDC25A OXTR ARHGDIB PDSS1 MELK SNX10 MTHFD1 TDP1 HMGB1 DEK MAGEA3 CTPS1 IL13RA2 CENPM NEK2 KIF14 ENO1 MCM6 MCM4 HELLS SHCBP1 SLIRP NCAPH
TOP2A PAXIP1 GTSE1 TROAP DTL TACC3 MYCBP ESPL1 TFDP1 RFC5 SUV39H1 RAN KIF20A TIMELESS ANP32E ADH5 KIF15 DCK HES1 DCTPP1 MCM2 FANCI OIP5 FABP1 NUP107
TMEM109
